# Catechol-40 mg/kg in Saline-Rat-Kidney-3d

Organism: Rattus norvegicus
Source: Enrichr library DrugMatrix
Set type: genes differentially expressed in rat or human cells and tissues after a compound
Resource: https://ntp.niehs.nih.gov/drugmatrix/

Up-regulated or higher (306):
Acaa2, Acsl3, Acsl4, Acsm2, Actl6a, Adora3, Ahcy, Ammecr1l, Ankrd37, Ap2m1, Apoe, Arpin, Asxl1, Atp1b1, Atp5f1d, Atp5pb, Atp6ap2, Atp6v0b, Atp6v1f, Banf1, Bdh2, Bola1, Bri3, Bsg, Bzw1,
C18h18orf32, C1qb, C1qc, C5h1orf174, C5h1orf210, Calm3, Card19, Ccdc12, Cct2, Cd63, Cda, Cdc42, Ces1c, Chd1l, Ciapin1, Cib1, Cisd1, Cldn3, Clk4, Clns1a, Cltrn, Commd6, Comt, Cops4, Cox14,
Cpq, Cpt1a, Cstb, Ctnnal1, Ctsf, Ctss, Dab2ip, Dapk1, Dcxr, Ddi2, Degs1, Dio1, Dmac1, Dnaja2, Dnpep, Dpys, Dusp11, Dusp2, Dusp7, Dynll1, Eif5, Emc10, Emc3, Entpd4, Espn,
Etnk1, Exosc4, Faap24, Fam76a, Fam98a, Farsb, Fbxo6, Fcf1, Fhl1, Fkbp5, Fmo1, Folr1, Fuom, G0s2, G3bp2, Gadd45gip1, Gal, Gamt, Gda, Ggh, Glod5, Glrx3, Gnmt, Golga7, Gprc5c,
Gpx3, Grpel1, Gsta2, Gstp1, Gtf2b, H1f0, Hacd2, Hao2, Herpud1, Higd2a, Hikeshi, Hmga2, Hoga1, Hsd17b1, Hsd17b10, Hspa8, Hspbap1, Hspe1, Iah1, Idh3g, Ilk, Imp3, Inmt, Itm2c, Kansl2,
Kgd4, Khk, Kifc1, Klc4, Klk1b3, Lage3, Lamtor1, Ldhal1, LOC100912041, LOC103690178, LOC302085, Lrrc42, Lypla1, Lyz2, Macrod1, Maf1, Mat2b, Mcrip2, Mfn2, Mgat3, Mgp, Mgst1, Mmp11, Mpc1, Mrpl14,
Mrpl15, Mrpl17, Mrpl28, Mrpl9, Mrps23, Mrps25, Mrps7, Msrb1, Nae1, Nap1l4, Nat8f3, Ndufb11, Ndufs6, Ndufs7, Nedd8, Nlgn2, Nptxr, Nubp1, Odc1, Pan3, Papss1, Pbld1, Pccb, Pck1, Pdzk1ip1,
Pecr, Pef1, Per1, Pex39, Pfdn1, Pfdn5, Pgam1, Phb2, Pitpnb, Plat, Pld2, Plpp2, Pmvk, Pnpla2, Pola2, Pold4, Pole4, Polr1h, Polr2g, Pop7, Popdc2, Ppfia4, Ppp1ca, Ppp1cc, Ppp1r1b,
Ppp4r3a, Prom1, Psma6, Psmb3, Psmb4, Psmb7, Psmd11, Psme1, Ptgds, Pttg1ip, Pyroxd2, Rab11a, Rab5if, Ralb, Ran, Rarres2, Rbis, Rbm3, Rbp1, RGD1563521, RGD1564906, Rheb, Rhoc, Rnf10, Rpl13a,
Rpl35a, Rpl39, Rpl6, Rps20, Rps5, Rps7-ps20, Rraga, Rrp7a, S100a16, Sar1b, Sars1, Scn4a, Scnm1, Sctr, Selenof, Selenop, Selenow, Sephs2, Serf2, Sertad1, Sft2d1, Sirt7, Slc12a2, Slc22a1, Slc25a25,
Slc25a33, Slc25a45, Slc31a2, Slc3a2, Slc7a7, Slc7a9, Slco1a1, Snx5, Ssr2, Stmp1, Stradb, Sub1, Suclg1, Sult1c2a, Tacr1, Tagln2, Tarbp2, Tbc1d10a, Thnsl2, Timm10, Timm13, Timm23, Timm8a1, Tjp1, Tmem14c,
Tmem252, Tmem39b, Tmt1a, Tnf, Tnfrsf12a, Tns1, Tomm22, Tp53i13, Tprg1l, Trappc1, Trappc5, Trappc6a, Trir, Ttc1, Tuba1b, Tubb4b, Txn1, Txnip, Ube2b, Ugdh, Unc50, Use1, Usp2, Usp5, Vdac2,
Vps29, Yipf5, Yrdc, Zfand6, Zfp36l2, Zfp746

Down-regulated or lower (294):
Aadat, Abhd17c, Acadl, Acat1, Acss2, Acyp1, Add3, Adnp, Agxt2, Ak3, Ak4, Akap17a, Akr1a1, Akr1b1, Akr7a3, Anapc5, Anp32a, Anp32e, Anpep, Anxa5, Arid2, Armc10, Atp5f1a, Atp5f1c, Atp5mc1,
Atp5mc3, Atp5mf, Atp5po, Atp6v0e2, Atp6v1a, Axin1, Bach1, Bcap31, Bckdhb, Bckdk, Bend5, Bet1, Bex3, Bkgd, Bmal1, Btg2, Ca2, Calb1, Calml4, Camk2n1, Canx, Ccdc47, Cd74, Cdc50a, Cdh1,
Cdipt, Cfl1, Chchd3, Chmp5, Chst10, Cisd3, Clpx, Cltc, Cmtr1, Col6a3, Commd8, Coprs, Coq2, Coq7, Cr1l, Crat, Cryab, Cth, Ctsh, Cuta, Cwc27, Cx3cl1, Cxcl12, Cxxc5, Cyp2e1,
Dcun1d5, Ddit4l, Defb1, Dek, Dgkg, Dpp4, Dus1l, Dync1i2, Echdc1, Eci3, Eef1b2, Eef1g, Eef2, Egf, Ehd1, Ehhadh, Enpep, Epb41l5, Epcam, Esd, Ezr, Fahd2a, Fam120a, Fbln5, Fbxw5,
Fh, Fos, Fth1, Fxyd2, G6pc1, Gabarap, Gadd45a, Galm, Galnt11, Gbe1, Gclc, Gclm, Gdi2, Gk, Glul, Glyatl2, Gnb1, Grn, Gstt3, Haao, Hand1, Hbs1l, Hk1, Hmgn1, Hnrnpk,
Hnrnpm, Hsbp1, Hsd11b2, Hspa5, Igfbp3, Igfbp5, Immt, Ip6k1, Irf2bpl, Jtb, Kank1, Kdelr1, Kiaa1191, Kmo, Kmt5a, Lactb2, Lamp1, Ldha, Ldhb, Ldhd, Lmbrd1, LOC685548, LOC690109, Lrpap1, Marcks,
Mbd3, Mdh2, Mesd, Mif, Mrfap1, Mrpl18, Mrpl4, Msmo1, Mtarc2, Myh9, Ndrg1, Ndufa3, Ndufa5, Ndufb10, Ndufb5, Ndufb8, Nfib, Nid2, Nit1, Nme2, Nnt, Nomo1, Nrep, Nudt4, Ola1,
Osgin1, Pabir1, Pacc1, Pah, Palm2akap2, Park7, Pcca, Pcolce, Pdia3, Perp, Pgap6, Pgcka1, Plac8, Plau, Plpp3, Pnrc1, Pon2, Ppfibp1, Ppp1r1a, Ppp2cb, Prdx1, Prlr, Prph, Prpsap2, Psat1,
Psma4, Psma5, Psmd2, Psph, Ptcd3, PTHR1, Pts, R3hcc1, Rad23b, Rbbp7, Rbm39, Rbm8a, Retsat, Rfk, RGD1561181, RGD1565889, Rhcg, Rnaset2, Rnpep, Rpl21, Rpl23, Rpl29, Rpl32, Rps11, Rps15,
Rps17, Rps19, Rps3a, Rps6, Rps8, Rragd, RT1-Da, S100a4, Sdhb, Sdhd, Septin4, Serbp1, Sert1, Sesn1, Shmt2, Slc16a1, Slc22a12, Slc22a18, Slc22a2, Slc22a5, Slc25a3, Slc25a30, Slc27a2, Slc3a1, Slc4a4,
Slc6a8, Slc7a12, Smad5, Smpd1, Snw1, Sod1, Sod2, Sostdc1, Sparc, Spcs3, Spon1, Spp1, Sptbn1, Srrm2, Stip1, Stmn1, Sypl1, Tardbp, Tceal9, Tfrc, Tgm2, Tgoln2, Tm9sf1, Tm9sf2, Tmed9,
Top1, Tor1b, Tpcn1, Tpt1, Trim35, Trnt1, Tsc22d1, Tspan3, Ugp2, UGT1A6, Umod, Upb1, Uqcrh, Vdac3, Vrk3, Wdr13, Wsb2, Ybx1, Zfp36l1
